Organism: Homo sapiens
Source: Harmonizome dataset LINCS L1000 CMAP CRISPR Knockout Consensus Signatures
Set type: gene perturbation
Association: gene-gene associations by differential expression of gene A following perturbation of gene B
Measurement: gene expression by L1000 assay

Increased expression (250):
KRT19, AK4, ZNF395, KYNU, DEFB1, ALDH1A2, HNMT, CD9, DAXX, RRAGA, HSPA2, CYTH1, GPM6B, AQP3, STC1, IFI44L, ALDH6A1, GRB7, IFIT1, IL1R1, CHN1, NIBAN1, IFI6, SDC2, TMSB15A,
SPRED2, CAMK2N1, RNF167, TUBB2A, HSD11B2, ADO, RGCC, EIF1AY, EFHD1, OAS2, IRF6, GATA3, SDC4, LAMP3, CHKB, ATF3, PFKP, MAL, HCRT, SEMA3C, PLPP3, DHRS9, NFATC3, IGFBP2, PDLIM1,
MMP10, COG5, ISG15, BLNK, KRT15, CXCR4, PRAME, IGFBP1, IFI27, SELENOP, MXI1, PGAM1, IFI44, KRT5, PFN2, DLK1, GABRP, KLF6, RBPJ, MX1, FTH1, BTG1, TMT1A, GALNT3, CARMIL1,
C14orf132, NUPR1, SCGB1A1, EGLN3, BIRC3, MLF1, TIMM22, CDKN2C, CYP1B1, ESRP1, TFDP2, S100A2, LINC00623, SLC39A8, SINHCAF, BPGM, TDP2, VEGFA, CLDN8, TFPI, SLC22A4, GREB1, RNF5, CCL20, RTP4,
EVI2A, EPCAM, DSP, PBLD, SLC38A1, CEP68, CYBRD1, NGRN, TBC1D1, MAGEA3, KRT13, CDH1, CSRP3, SORD, USP18, HAT1, ST6GAL1, CHEK2, CIAO3, C1orf115, PTGER4, ADH5, PDCD10, CPE, GPNMB,
MT1M, ANPEP, ACKR3, MYO1D, MRS2, CLDN7, CLCA4, MYCL, SLC6A8, FGFR3, CHIC2, DAZAP2, SNX13, SIRT5, PLEKHF2, CFH, PRPS2, PLGRKT, PYROXD1, GSTO1, MT1F, UGP2, CYB5R3, GALNT12, RIPK2,
NBL1, FABP1, FGFR2, GDI2, LITAF, PLSCR1, ACP5, GPC3, NT5E, GUCY1A1, HSP90AA1, CSTA, DRC9, PSMD10, CAPG, TACSTD2, PTGES3, CLIC2, CLIC1, TSPAN1, BAG2, ARL3, MMP3, TSC22D1, NELFE,
RNASE1, WFDC1, TMEM231, PPP2R5C, PITPNC1, PHGDH, TOX3, PRKD3, CNPY3, SIX2, CXCL8, UGT2B28, GLUD1, LEFTY1, CYP4B1, MAPKAPK5, CCT4, PEX2, RSAD2, GSTA1, TMEM14B, TFRC, MMP1, RHOBTB3, MAPK1,
BNIP3L, NFIL3, DEK, CSTF2T, HPRT1, SMARCA1, NKX3-1, RAMP1, GPR137B, ABI1, KATNA1, ERMP1, DNAJC12, DAP, ANKRD28, PLA2G4A, GMDS, IGF2BP3, CMAS, CCL13, CD2AP, TBCC, ERGIC2, VAMP7, SSBP2,
BBOF1, P4HA1, CD83, SPAG16, DAAM1, TPD52, CXCL3, KRT23, MNAT1, SRD5A1, CNN3, ACTG2, PDLIM4, FAXDC2, UPK1B, ZNF3, AMMECR1, IFIH1, RIGI, FZD5, NDRG1, IDH2, WFDC2, ACSM3, RANBP9

Decreased expression (250):
AKAP8 BEX1 RPS27L APOC1 SNAP25 PLK2 POLR2L NOTCH1 PDHX TESC NID2 TYMS TUBB6 DNAJA3 FLRT3 PLXND1 CD320 METRN LRP8 SMC1A FHL1 PGGHG S100A8 CTSE CCNL2
MAGED1 CST1 SOX11 RIN2 GOLGA8H CXCL14 GOLGA8A MSLN DUSP1 ZNF721 ZNF160 RAPSN RPL36 FBXW12 SLC5A6 RUFY3 LMO3 NDUFB1 RNASE2 ZBTB20 ATP8B1 SLC2A6 GSTP1 MTCL1 ELANE
NOTCH2NLA ID1 WDR6 NEAT1 EXT1 PTK2B DYNLL1 AKAP12 PILRB LRP4 SIRPA PCLAF TIMM17B COL5A2 LAMC1 NKTR COQ8A C2CD2 CDC25B NOP56 NDRG4 TIMM13 CXCL12 PLCB3 TNS3
LIPG GPX3 CDKN1A ACSL1 TIGAR RGS4 TIMM9 MSANTD2 PNISR NNMT ERBB2 SLC35D1 PTPRN2 SFTPC CTSG SCD5 RNASE3 PTP4A3 PEG10 EEF1A2 TARP KANK1 STK10 ATP13A1 TECR
LDOC1 CA3 SPRY2 HAUS2 LXN LST1 ZNF512B CHD7 RBM26 NR3C1 FUT8 NOTCH2 PPP1R13B PPP1R17 HMGCS1 ABCC3 CNPY2 ATP5F1D SPATA20 MPRIP IMPDH1 DIP2A MNDA ST3GAL5 FBXO2
TLE4 SLC4A4 KCNE4 TG HIP1 SULT2B1 MYH10 ARGLU1 ARAP3 DPY19L1 GJA1 RXRA EHD3 PLXNA2 CLEC11A MGST2 GRIA2 MLLT11 TLR4 NR2F6 ZNF430 ISYNA1 ANTKMT RPS17 E2F2
HNRNPH1 SFTPA2 ITGA3 TIMP3 TIMP4 NOP2 RNF128 DDR2 COL4A1 RET AP3D1 GATAD2A RHOF CTSD MRPL34 C7 AGR2 CHI3L1 LRRC37A3 RGS16 LAMP5 TCN1 CEACAM5 CCNA2 MYO7A
CITED1 TAC1 ITGA7 SPP1 PTCH1 FADS1 TAGLN DUSP4 PCSK2 PLEKHM1 EFNB2 HOXC6 FGG GALNT2 TBXAS1 HNRNPR YTHDF2 ABHD14A NPTX2 CAVIN3 PCP4 TBL1X TGFB1 SLC22A17 MEN1
LAMB1 POLR3G TNFRSF25 JAG1 PRR11 MRPL23 CCDC92 S100P RSRP1 RGS5 NR4A2 ALDH3A2 CCND1 VGF APOE MRPL33 HSPG2 RSAD1 RCAN1 AZU1 PNPLA6 SIRT3 RYR1 POLR1B FKBP11
CAPN15 ETV5 PLN PLCB4 KCNQ2 COL4A3 PPP1R26 TNFRSF10B UQCR11 PRG2 PLS3 MYBPC2 SACS SLC52A2 SREK1 NDUFC1 MIA NRGN EIF4G3 CDK11A NBEAL2 VCAN RBPMS ATXN7 GABBR1

Set: HDAC4
histone deacetylase 4. Histones play a critical role in transcriptional regulation, cell cycle progression, and developmental events. Histone acetylation/deacetylation alters chromosome structure and affects transcription factor access to DNA. The protein encoded by this gene belongs to class II of the histone deacetylase/acuc/apha family. It possesses histone deacetylase activity and represses transcription when tethered to a promoter. This protein does not bind DNA directly, but through transcription factors MEF2C and MEF2D. It seems to interact in a multiprotein complex with RbAp48 and HDAC3. [provided by RefSeq, Jul 2008] (NCBI Entrez Gene Database, 9759)
Link: https://ncbi.nlm.nih.gov/gene/9759
